Gene list: CPC013 A375 6H-hy-10992-10.0
Species: Homo sapiens
Database: Enrichr library LINCS L1000 Chem Pert
Set type: genes differentially expressed after treatment with a drug or compound
Resource: https://clue.io/

Up-regulated or higher (58):
- TJAP1 (tight junction associated protein 1)
- ERG28 (ergosterol biosynthesis 28 homolog)
- CCND2 (cyclin D2)
- CAP2 (cyclase associated actin cytoskeleton regulatory protein 2)
- EI24 (EI24 autophagy associated transmembrane protein)
- H2BC4 (H2B clustered histone 4)
- ODR4 (odr-4 GPCR localization factor homolog)
- HAVCR1 (hepatitis A virus cellular receptor 1)
- APOE (apolipoprotein E)
- BTN3A1 (butyrophilin subfamily 3 member A1)
- ITGB5 (integrin subunit beta 5)
- CCR1 (C-C motif chemokine receptor 1)
- ANP32A (acidic nuclear phosphoprotein 32 family member A)
- CCL25 (C-C motif chemokine ligand 25)
- SULT1E1 (sulfotransferase family 1E member 1)
- RPN1 (ribophorin I)
- ATP2A3 (ATPase sarcoplasmic/endoplasmic reticulum Ca2+ transporting 3)
- HROB (homologous recombination factor with OB-fold)
- BAZ2A (bromodomain adjacent to zinc finger domain 2A)
- MAIP1 (matrix AAA peptidase interacting protein 1)
- PSME2 (proteasome activator subunit 2)
- ARHGDIB (Rho GDP dissociation inhibitor beta)
- CAPN9 (calpain 9)
- ANKRD27 (ankyrin repeat domain 27)
- CUL5 (cullin 5)
- TBC1D1 (TBC1 domain family member 1)
- GRID2 (glutamate ionotropic receptor delta type subunit 2)
- BTBD7 (BTB domain containing 7)
- NABP1 (nucleic acid binding protein 1)
- XK (X-linked Kx blood group antigen, Kell and VPS13A binding protein)
- GPATCH3 (G-patch domain containing 3)
- TFDP1 (transcription factor Dp-1)
- CASKIN2 (CASK interacting protein 2)
- OXCT1 (3-oxoacid CoA-transferase 1)
- MARS1 (methionyl-tRNA synthetase 1)
- DLGAP2 (DLG associated protein 2)
- HOMER2 (homer scaffold protein 2)
- NPM1 (nucleophosmin 1)
- C2CD5 (C2 calcium dependent domain containing 5)
- CACNG5 (calcium voltage-gated channel auxiliary subunit gamma 5)
- BBX (BBX high mobility group box domain containing)
- NPM3 (nucleophosmin/nucleoplasmin 3)
- P4HA2 (prolyl 4-hydroxylase subunit alpha 2)
- ANGPT2 (angiopoietin 2)
- UTP14A (UTP14A small subunit processome component)
- NR1H2 (nuclear receptor subfamily 1 group H member 2)
- MIR9-1HG (MIR9-1 host gene)
- PRUNE1 (prune exopolyphosphatase 1)
- DTNA (dystrobrevin alpha)
- DCAF10 (DDB1 and CUL4 associated factor 10)
- ASRGL1 (asparaginase and isoaspartyl peptidase 1)
- C5 (complement C5)
- TAOK2 (TAO kinase 2)
- ARMC8 (armadillo repeat containing 8)
- AMDHD2 (amidohydrolase domain containing 2)
- SYNRG (synergin gamma)
- GREM2 (gremlin 2, DAN family BMP antagonist)
- JUN (Jun proto-oncogene, AP-1 transcription factor subunit)

Down-regulated or lower (53):
- IGHM (immunoglobulin heavy constant mu)
- CDC14B (cell division cycle 14B)
- APOBR (apolipoprotein B receptor)
- AMACR (alpha-methylacyl-CoA racemase)
- AQP1 (aquaporin 1 (Colton blood group))
- BRCA2 (BRCA2 DNA repair associated)
- PHGDH (phosphoglycerate dehydrogenase)
- CD63 (CD63 molecule)
- BCAT1 (branched chain amino acid transaminase 1)
- CDKN2D (cyclin dependent kinase inhibitor 2D)
- HFE (homeostatic iron regulator)
- PLXNA1 (plexin A1)
- ENPP1 (ectonucleotide pyrophosphatase/phosphodiesterase 1)
- ANO2 (anoctamin 2)
- NOSIP (nitric oxide synthase interacting protein)
- CDC40 (cell division cycle 40)
- DAG1 (dystroglycan 1)
- MELK (maternal embryonic leucine zipper kinase)
- ATP5MJ (ATP synthase membrane subunit j)
- PTK2B (protein tyrosine kinase 2 beta)
- CD320 (CD320 molecule)
- H3C11 (H3 clustered histone 11)
- PLSCR1 (phospholipid scramblase 1)
- HHEX (hematopoietically expressed homeobox)
- APBB2 (amyloid beta precursor protein binding family B member 2)
- HSPH1 (heat shock protein family H (Hsp110) member 1)
- GAPDH (glyceraldehyde-3-phosphate dehydrogenase)
- CARMIL1 (capping protein regulator and myosin 1 linker 1)
- B3GALT1 (beta-1,3-galactosyltransferase 1)
- AP1M2 (adaptor related protein complex 1 subunit mu 2)
- LINC01565 (long independently transcribed non-coding RNA 1565)
- AKT1 (AKT serine/threonine kinase 1)
- MTERF3 (mitochondrial transcription termination factor 3)
- RFPL2 (ret finger protein like 2)
- HLA-DMA (major histocompatibility complex, class II, DM alpha)
- SSTR3 (somatostatin receptor 3)
- ZNF586 (zinc finger protein 586)
- EML3 (EMAP like 3)
- SH3BP5 (SH3 domain binding protein 5)
- ARHGAP22 (Rho GTPase activating protein 22)
- BHLHE40 (basic helix-loop-helix family member e40)
- RAB11FIP2 (RAB11 family interacting protein 2)
- DICER1 (dicer 1, ribonuclease III)
- ACSBG1 (acyl-CoA synthetase bubblegum family member 1)
- SLC22A1 (solute carrier family 22 member 1)
- AGBL5 (AGBL carboxypeptidase 5)
- EPHA3 (EPH receptor A3)
- FXYD7 (FXYD domain containing ion transport regulator 7)
- ATP5F1D (ATP synthase F1 subunit delta)
- DYRK1B (dual specificity tyrosine phosphorylation regulated kinase 1B)
- RUVBL1 (RuvB like AAA ATPase 1)
- INF2 (inverted formin 2)
- COL18A1 (collagen type XVIII alpha 1 chain)
